BRMS1
Homo sapiens, Harmonizome dataset CM4AI KOLF21J CRISPRi Gene Perturbation Atlas

breast cancer metastasis suppressor 1. This gene reduces the metastatic potential, but not the tumorogenicity, of human breast cancer and melanoma cell lines. The protein encoded by this gene localizes primarily to the nucleus and is a component of the mSin3a family of histone deacetylase complexes (HDAC). The protein contains two coiled-coil motifs and several imperfect leucine zipper motifs. Alternative splicing results in two transcript variants encoding different isoforms. [provided by RefSeq, Jul 2008] (NCBI Entrez Gene Database, 25855)

Set type: gene perturbation
Association: gene-gene perturbation associations by differential expression of gene A following perturbation of gene B
Measurement: gene expression by RNA-seq

Increased expression (238):
DBH, KRT17, OSTN, PABPC1L2B, SVOP, C20orf202, ALLC, FCER2, CPB2, ANKRD53, IGFBP7, HNF1B, PNOC, SPINK14, SULT6B1, PLET1, GABRR2, SIGLEC15, SBSN, CNTFR, TMPRSS3, MRC1, STEAP4, C3orf80, SLC39A12,
HPR, ANXA10, TMCO2, BPIFC, ANGPTL3, APOBEC1, ISLR2, SPDEF, NR2F2, FAM81B, MIA, DGKE, CELF6, TGFBR3L, CYP3A4, NMUR1, LOC105378220, TMPRSS13, MAG, ATOH1, GPR26, PBOV1, ZACN, TUBB8, PLEK,
KCNJ1, LRRD1, APLN, SLC46A2, SPINK4, PCDHGB3, CASP4, SPINK6, CYP2E1, GPR20, MYOM3, ALPK2, ATOH8, PTK6, UCP1, MUC20, S100A1, ACVRL1, CHRD, TMIE, ACR, TNFRSF9, TMPRSS11F, NOTUM, ADGB,
LAPTM5, CELA3A, THEM5, NLRP14, SPATA46, CCDC198, CAPSL, TRPC7, MYH7B, QRFP, FRG2C, GPR68, LYZ, RETN, CKM, VSTM1, THBD, COMP, ERVV-2, DIPK1C, SPMIP10, GOLGA8R, NOTCH2NLB, CTXND1, SFTA2,
RHEX, PPP1R27, MEPE, GAS2L2, IL27, EZHIP, PCDHAC2, KCNA7, SERPINB3, ISLR, MYZAP, GPR83, EBF2, APOH, TIGIT, RASGEF1B, PTH, FCN3, BLNK, CARD6, LST1, MT1M, KCNT1, VCAM1, CLCA4,
ASIC3, MOV10L1, NIPAL4, SAG, MAP3K19, NOX1, GLOD5, CYSLTR1, PTGIR, CTAGE9, ARMCX5-GPRASP2, OTC, HSD17B13, PRDM6, OR56A4, ZNF132, NAT16, SNPH, FER1L5, KCNB2, CDH11, AZIN1, ARID4B, LIG4, RORB,
SPATC1, RPL28, TRIM61, BACH2, RCAN2, TUBB3, MAX, PSMF1, PDE4B, ZNF284, CEBPZOS, CARM1, PPP4R4, ANKRD45, SAC3D1, CEP290, BABAM1, IL1R1, MKI67, IQCE, FNDC4, RASA4, EXOSC10, CLSTN1, SLC66A2,
TUBB4B, ZNF641, MED27, SURF6, SIK3, GGNBP2, CEP89, LDB3, SLC17A6, LRRC28, CDC20B, HRH1, NR1H2, MYL5, CYP4Z1, KLHL14, SLC6A9, SOCS7, SH2D3A, TRIM11, ZNF576, COX7A2L, KNDC1, CNTN1, TUBGCP6,
ADCY2, SNRNP200, POU2F1, SCAF11, APIP, CALCR, CRYL1, SFMBT2, MIB2, ABCA1, INSYN2A, TIMM17A, TMEM178B, ZNF850, PPP3CA, FRAS1, IKZF1, EML2, CEP20, SSH2, FAM8A1, CBARP, STAMBPL1, VPS33A, JUND,
CCND2, SP4, MRPL51, C8orf58, CREBRF, PANX1, SHISA9, WDR45, ZNF136, CAP1, ACSS2, FRMD6, ANKRD24

Decreased expression (111):
ZNF470, PLAC8, GRIN3A, GIP, ICAM1, CABIN1, TIGD6, CDH12, REPIN1, FBXW7, JAG2, OXTR, PKDCC, RBM3, AVEN, RASGRF1, PTX3, NLRP1, ZNF396, TMEM215, MPZL2, SLX1B, FGF9, GYPE, KCNE1,
EPN3, LY6G6D, RGS11, SV2B, CCNA1, YPEL4, MYADML2, SLC2A9, BDKRB2, CCDC121, SLC17A8, PDE1B, RAD51AP2, IL40, CPA2, CYS1, CNGB1, FGFBP1, ZNF98, VWA3A, FAM3A, TMUB1, NELFA, LHCGR, CLCN1,
TOP3B, FCSK, PRLR, PPP1CB, CCDC24, ZDHHC16, PMEPA1, LPCAT1, PHYKPL, FBXW10B, NME4, FBXL15, ARHGDIG, NPM1, CIZ1, NFIC, LYRM7, CMBL, TSGA10IP, TNNI3K, RHOJ, SYNGAP1, ENKD1, PLEKHG5, ZCWPW1,
TEX9, C12orf56, H2AC6, JRK, CPA6, NAP1L3, NR1I2, KCNH4, HECW2, FAM110D, HS6ST1, CCDC144A, CD7, DERL3, LRRC47, REL, NCOA5, NUAK1, KAT14, ZC3H12C, EGFL7, EIF3I, RIC8B, MEF2D, P2RY1,
CYB5A, MNMIP1, LCP1, NAPEPLD, GLB1L, MS4A12, PAPPA2, BUB1, LARP1, ZMYM3, INTS11
